Organism: Homo sapiens
Source: Enrichr library LINCS L1000 Chem Pert
Set type: genes differentially expressed after treatment with a drug or compound
Resource: https://clue.io/

Up-regulated or higher (160):
ABAT, ABCB6, ABCC6, ABCF3, ACADL, ACAT2, ACOX1, ADA, ADAM23, ADAMTS7, ADCYAP1, AKR1C2, AKR1C3, ALDH1B1, ALDH3A2, ANGPTL2, ANKMY2, ANXA9, AOX1, APBB2, APOOL, ARHGAP28, ARHGDIA, ATP6V0A1, ATP6V0A2,
AURKA, AVP, BAX, BBX, BCL7C, BDH2, BEST2, BHMT2, BRD3OS, CACNA1D, CACNA1F, CALU, CAPN1, CCDC144A, CCNA1, CCNA2, CCND2, CDC20, CDK10, CDKN2D, CEP57, CEP68, CEP85, CFH, CHIT1,
CLPX, CLU, CNPPD1, COL1A1, COPS7B, COPS8, CRH, CRISP1, CTNNA1, DAPK1, DCTD, DDX52, DHRS12, DICER1, DKFZP434A062, DLGAP1, DMTN, DPH5, DPM2, DR1, DSG2, DST, DTX2, DYRK2, ECEL1,
EDEM3, EI24, EN2, ENDOU, ENSA, EPOR, ETV2, FAM174C, FAS, FBXO24, FSHB, FZR1, GALR2, GDF10, GHR, GK, GNAI3, GRK6, GSC2, GTF2E2, GTF2H3, GUCY1B2, H2AX, HAB1, HCG4B,
HMGXB4, HS2ST1, HSPH1, IFT122, IGF2R, ITGB4, KAT8, KATNA1, KCNF1, KDM6A, KRAS, KRIT1, LHCGR, LIG3, LIMCH1, LMX1B, MAP2K2, MEIS3P1, MIA2, MRPL12, MTMR7, NBR1, NCR3, NFKBIA, NOP14-AS1,
NOTCH1, NOX4, NTRK2, ODR4, OGFRL1, P4HA2, PKP3, PLS1, PPP1R3D, PPP6R1, PRPF18, PTGES, PTK2B, PTPRF, RAB3GAP2, RIPOR1, RMC1, SLC17A7, SPP1, TAF1A, TAF7L, TEDC2, TIMP2, TLR5, VCAM1,
WWC2, XK, ZC3H7B, ZNF586, ZNF862, ZNF91, ZWILCH, ZWINT, ZXDB, ZXDC

Down-regulated or lower (138):
- AARSD1 (alanyl-tRNA synthetase domain containing 1)
- AASDHPPT (aminoadipate-semialdehyde dehydrogenase-phosphopantetheinyl transferase)
- ACTB (actin beta)
- ACTR5 (actin related protein 5)
- ADAM5 (ADAM metallopeptidase domain 5 (pseudogene))
- ADD3 (adducin 3)
- ADGRB1 (adhesion G protein-coupled receptor B1)
- ADGRE3 (adhesion G protein-coupled receptor E3)
- ADSL (adenylosuccinate lyase)
- AFF1 (ALF transcription elongation factor 1)
- AGK (acylglycerol kinase)
- AGXT (alanine--glyoxylate aminotransferase)
- AKAP13 (A-kinase anchoring protein 13)
- ALDOC (aldolase, fructose-bisphosphate C)
- AMD1 (adenosylmethionine decarboxylase 1)
- ARAP2 (ArfGAP with RhoGAP domain, ankyrin repeat and PH domain 2)
- ARHGEF12 (Rho guanine nucleotide exchange factor 12)
- ARL6IP4 (ARF like GTPase 6 interacting protein 4)
- ASAH1 (N-acylsphingosine amidohydrolase 1)
- ASB8 (ankyrin repeat and SOCS box containing 8)
- ASMT (acetylserotonin O-methyltransferase)
- ATP2A3 (ATPase sarcoplasmic/endoplasmic reticulum Ca2+ transporting 3)
- ATP2C1 (ATPase secretory pathway Ca2+ transporting 1)
- ATP5MG (ATP synthase membrane subunit g)
- ATP6V1D (ATPase H+ transporting V1 subunit D)
- ATP9A (ATPase phospholipid transporting 9A)
- B3GALT1 (beta-1,3-galactosyltransferase 1)
- BAHCC1 (BAH domain and coiled-coil containing 1)
- BAHD1 (bromo adjacent homology domain containing 1)
- BCLAF1 (BCL2 associated transcription factor 1)
- BLK (BLK proto-oncogene, Src family tyrosine kinase)
- BMP4 (bone morphogenetic protein 4)
- CALML3 (calmodulin like 3)
- CAPZB (capping actin protein of muscle Z-line subunit beta)
- CASP10 (caspase 10)
- CBX3 (chromobox 3)
- CCDC93 (CCC complex scaffolding subunit CCDC93)
- CCNT2 (cyclin T2)
- CD3G (CD3 gamma subunit of T-cell receptor complex)
- CD4 (CD4 molecule)
- CD7 (CD7 molecule)
- CDC42 (cell division cycle 42)
- CEP57 (centrosomal protein 57)
- CES3 (carboxylesterase 3)
- CGA (glycoprotein hormones, alpha polypeptide)
- CHD3 (chromodomain helicase DNA binding protein 3)
- CHRNA4 (cholinergic receptor nicotinic alpha 4 subunit)
- CLCA1 (chloride channel accessory 1)
- CLIC3 (CLIC family member 3)
- CLTB (clathrin light chain B)
- COA1 (cytochrome c oxidase assembly factor 1)
- CROCC (ciliary rootlet coiled-coil, rootletin)
- CRYZ (crystallin zeta)
- CTNND1 (catenin delta 1)
- CTRL (chymotrypsin like)
- CXCR3 (C-X-C motif chemokine receptor 3)
- DAXX (death domain associated protein)
- DBP (D-box binding PAR bZIP transcription factor)
- DDX43 (DEAD-box helicase 43)
- DEGS1 (delta 4-desaturase, sphingolipid 1)
- DENND1C (DENN domain containing 1C)
- DIMT1 (DIM1 rRNA methyltransferase and ribosome maturation factor)
- DNAJA2 (DnaJ heat shock protein family (Hsp40) member A2)
- DSCC1 (DNA replication and sister chromatid cohesion 1)
- DSP (desmoplakin)
- DUSP4 (dual specificity phosphatase 4)
- EBP (EBP cholestenol delta-isomerase)
- EFCAB14 (EF-hand calcium binding domain 14)
- EIF2AK1 (eukaryotic translation initiation factor 2 alpha kinase 1)
- ELK4 (ETS transcription factor ELK4)
- EPS8L3 (EPS8 signaling adaptor L3)
- FBLN2 (fibulin 2)
- FBRS (fibrosin)
- FBXO11 (F-box protein 11)
- FGFR2 (fibroblast growth factor receptor 2)
- FKBP1A (FKBP prolyl isomerase 1A)
- FRMPD1 (FERM and PDZ domain containing 1)
- FUBP1 (far upstream element binding protein 1)
- GABRR2 (gamma-aminobutyric acid type A receptor subunit rho2)
- GATA3 (GATA binding protein 3)
- GLOD4 (glyoxalase domain containing 4)
- GLRX3 (glutaredoxin 3)
- GNPAT (glyceronephosphate O-acyltransferase)
- GPR161 (G protein-coupled receptor 161)
- GUCY1A2 (guanylate cyclase 1 soluble subunit alpha 2)
- HLA-DMA (major histocompatibility complex, class II, DM alpha)
- HLA-DRA (major histocompatibility complex, class II, DR alpha)
- HMG20B (high mobility group 20B)
- JPT2 (Jupiter microtubule associated homolog 2)
- KLF15 (KLF transcription factor 15)
- KNG1 (kininogen 1)
- LINC01565 (long independently transcribed non-coding RNA 1565)
- LRCH1 (leucine rich repeats and calponin homology domain containing 1)
- MNAT1 (MNAT1 component of CDK activating kinase)
- MYL9 (myosin light chain 9)
- NOSIP (nitric oxide synthase interacting protein)
- NPAS2 (neuronal PAS domain protein 2)
- NPRL3 (NPR3 like, GATOR1 complex subunit)
- NR3C1 (nuclear receptor subfamily 3 group C member 1)
- NUS1P3 (NUS1 pseudogene 3)
- OXA1L (OXA1L mitochondrial inner membrane insertase)
- PCM1 (pericentriolar material 1)
- PLK1 (polo like kinase 1)
- POLD4 (DNA polymerase delta 4, accessory subunit)
- POLR1HASP (POLR1H antisense, pseudogene)
- POP4 (POP4 ribonuclease P/MRP subunit)
- RECK (reversion inducing cysteine rich protein with kazal motifs)
- RFX5 (regulatory factor X5)
- SHB (SH2 domain containing adaptor protein B)
- SLC25A46 (solute carrier family 25 member 46)
- SLF2 (SMC5/6 complex localization factor 2)
- SMNDC1 (survival motor neuron domain containing 1)
- SNTB2 (syntrophin beta 2)
- STAT5B (signal transducer and activator of transcription 5B)
- TAF6 (TATA-box binding protein associated factor 6)
- TCERG1 (transcription elongation regulator 1)
- TMCO1 (transmembrane and coiled-coil domains 1)
- TOP2A (DNA topoisomerase II alpha)
- TRAPPC6A (trafficking protein particle complex subunit 6A)
- UBE3C (ubiquitin protein ligase E3C)
- USP14 (ubiquitin specific peptidase 14)
- UTP25 (UTP25 small subunit processome component)
- WIPF2 (WAS/WASL interacting protein family member 2)
- ZC2HC1C (zinc finger C2HC-type containing 1C)
- ZNF839 (zinc finger protein 839)
- ZNF84 (zinc finger protein 84)
- ZNF93 (zinc finger protein 93)
- ZNHIT1 (zinc finger HIT-type containing 1)
- ZNHIT2 (zinc finger HIT-type containing 2)
- ZNHIT6 (zinc finger HIT-type containing 6)
- ZNRF4 (zinc and ring finger 4)
- ZP2 (zona pellucida glycoprotein 2)
- ZPBP (zona pellucida binding protein)
- ZRSR2 (zinc finger CCCH-type, RNA binding motif and serine/arginine rich 2)
- ZSCAN12 (zinc finger and SCAN domain containing 12)
- ZSCAN16 (zinc finger and SCAN domain containing 16)
- ZYX (zyxin)
- ZZEF1 (zinc finger ZZ-type and EF-hand domain containing 1)

Gene set: CPC008 MCF7 24H-trichostatin a-10.0
